Organism: Mus musculus
Source: Enrichr library Drug Perturbations from GEO
Set type: genes differentially expressed after treatment with a drug or compound
Resource: http://www.ncbi.nlm.nih.gov/geo/

Up-regulated or higher (7):
Etfbkmt, Ppm1k, Tmie, Traf1, Mtss1, Cpeb2, Rnu6

Down-regulated or lower (593):
Ppp1r3c Pus3 Zfp747 Tut1 Plekhf2 Limk2 Ccn1 Grwd1 Map2k4 Taf5l Lmna Rhob Msx2 Rai14 Nog Dyrk3 Slc25a25 Rpp25l Vps18 Exo5 Zfp770 Med7 Tgif1 Zfx Polr1g
Bag3 Tent4a Zfp954 Acsl3 Zbtb2 Trim47 Lif Plagl2 Eid2 Zfp212 Rhou Bcl6 Tbc1d10a Nup42 Kcnc4 Chst8 Mios Pcyt2 Zfp623 Zscan12 Mcl1 Kbtbd2 Cdc25a Zfp282 Net1
Spsb2 Scg2 Ptx3 Midn Rbm48 Gemin4 Slc35e4 Idi1 Bmal1 Med18 Plekhg2 Zfp451 Cyp51 Mcam Kcnk13 Epc1 Gldn Traf6 Morc2a Katnbl1 Med8 Id1 Amotl2 Zfp655 Dusp6
Ddx27 Relb Cdt1 Acta1 Brd2 Prdm4 Hk2 Tbc1d1 Slc66a1 Orc5 Tmem41b Cttnbp2nl Nrbf2 Coq10b Coa4 Bcor Nhlrc1 Kti12 Zkscan4 Hspb1 Zfp574 Socs3 Leng9 Srfbp1 Skil
Rnf182 Ythdf2 Zfp597 Etaa1 Atosb Klf3 Noct Fam181b Aatk Adamts1 Metap1 Pdp2 Snrk Hmgxb3 Aftph Btg1 Mnmip1 Kdm6b Nop56 Polr1c Rnf19a Dtwd1 Cxcl10 Xbp1 Fjx1
Vma22 Pdlim7 Ippk Smug1 Ep300 Il11 Pde12 Mkrn3 Sqle Rab40c Zfp213 Flcn Zbtb24 Lss Mdm2 Mak16 Sertad3 Srf Slc35c1 Nfkbia Pias1 Map3k14 Ddx20 Zbtb7c Il6ra
Nxt1 Sox9 Snx11 Phc2 Slc66a2 Fezf2 Zdhhc13 Zfp869 Vgf Irf1 Vps37b Fzd8 Ets2 Rasl11b Nupr1 Gse1 Casc3 Ptpn12 Eif4enif1 Thap7 Klf9 Loricrin Yju2b Sox7 Syt4
Socs5 Ppm1d Hgh1 Bdnf Trib2 Pygo2 Hilpda Zyx Zc3h10 Klf6 Eva1a Eepd1 Dlk1 Brf2 Ccn4 Fbxo30 Lzts2 Mrm3 Ccdc174 Plcd3 Rassf1 Snx16 Dennd3 Tefm AI837181
Zfp35 Fbxl14 Tmem185b Plekhf1 Fbxo33 Egr1 Thumpd1 Dbr1 Ccdc85b Arl4c Mterf1a Fam53c Pvr Utp4 Ccdc86 Rab3ip Rcl1 Fem1b Mfsd2a Foxg1 Itpkc Klhl21 Luzp1 Nup62 Arhgap22
Stk17b Brpf1 Gar1 Sox21 Mars2 Eva1c Cdca4 Rabgef1 Nifk Ppcs Usp2 Hr Fnip1 Ankrd54 Itga5 Chst3 Zfp644 Cmtr2 Gadd45b Hmga1 Pcgf5 Diras2 Rasl11a Zfp691 Stard4
Zfp281 Acat2 Bahd1 Josd1 Ndufaf4 Pdcd7 Aacs Zfp27 Slx4 Cwc22 Irx3 Phactr4 Pik3cb Csrnp2 Papolg Zfp763 Ppp1r15a Rin1 Zfp58 Stk40 Hbp1 Zfp94 Ell Zfp41 Ccno
Cdk5r1 Atg16l1 Kctd15 Nob1 Chac1 Usp47 Dhcr7 Cstf1 Nfkbiz Errfi1 Zkscan14 Nfil3 Nuak1 Atf4 Edn1 Dab2ip Nmd3 Rgs16 Tigd2 Lpar6 Pelo Sdad1 Tbp Zfp472 Mapk6
Zfp24 Obi1 Tgfbr1 Tnrc6a Nav1 Pdk4 Zswim4 Pes1 Fzd7 Trmt61a Psmg3 Elovl6 Ngdn Proser1 Lmtk2 Sgk1 Cdca7 Zfp710 Gtpbp4 Zfp46 Pdgfb Gtf2h1 Fhl2 Sertad2 Foxc1
Creb3l2 Kcnf1 Rasa2 Trmt10c Gata2 Rflna Nedd9 Lamc2 Rbak Tnfrsf12a Tbk1 Ier3 Msx1 Bcl2l1 Cxcr4 Stac Smn1 Phlda1 Irs2 Hs6st1 Micall2 Ubtd1 Snora65 Dlx2 Zfp764l1
Zfp64 Zxdc Sox2 Insig1 Bud13 Hmox1 Atf3 Clcf1 Fam222b Sh3bp2 Nlk Ccn2 Dlx1 Senp2 Zfp12 Egr2 Areg Rnf4 P2ry1 Nrf1 P2ry6 Rrp15 Mlycd Faap100 Fam110a
Sema4b Dusp7 Fastkd3 Zfp263 Srxn1 Zfp362 Ankrd49 Epc2 Yod1 Pdcd2 Rnf113a1 Phospho2 Gdf15 Riox1 Klf16 Senp8 Sec24b Zswim1 Alkbh4 Smad1 Larp6 Gucd1 Pptc7 Mllt11 Riok1
Cdc42ep3 Zbtb17 Mcat Siah2 Smarcad1 Rmp24 Fhdc1 Mphosph6 Gspt2 Tob2 Herpud1 Kat5 Yrdc Col4a2 Zcchc14 Pim3 Klf5 Vangl1 Ets1 Hbegf Tcf7l1 Bcar1 Fibcd1 Dnajb1 Rusc2
Brix1 Fosl1 Plk2 Vegfa Map3k1 Kin Nop58 Mapkapk3 Fdps Klf2 Pmvk Eif1a Prmt6 Pdgfa Sertad1 Rnd3 Otx1 Mad2l1bp Sox8 Mob3a Irak2 Zfp105 Zfp36 Fastkd5 Topors
4930453N24Rik Junb Enc1 Hsd17b7 Lpin1 Iffo2 Fbxo32 Pcgf1 Adgra1 Ubox5 Gch1 Sirt1 Garre1 Cebpb Kmt5b Fst Maff Hs3st3a1 Dusp16 Ch25h Fbxo34 Rae1 Rnf113a2 Sertad4 Pik3r1
Map2k3 Igsf9 Smad6 Nr2c2ap Siah1a Zfp3 Zfp143 Phlda3 Nmu Gbx2 Rnf8 Wnt7a Zfp39 Nelfa Pom121 Gpr19 Chchd4 Ddx28 Msmo1 Klf4 Ncbp3 Cited2 Ddit4 LTO1 Gnl3
Zbtb21 Mvd Map3k11 Foxo1 Exosc4 Rfxap Sphk1 Dok1 Ddit4l Zfpm1 Zfp672 Tprn Syn2 Bhlhe40 Osgin1 Ntmt1 Smtn Id3 Kat14 Ddit3 Egr4 Exosc6 Fiz1 Arf6 Mrm1
Slx9 Zfp87 Zfp637 Ngf Bcl2l11 Pramel12 Tmem11 Plk3 Arc Zkscan6 Spsb1 Wdr74 Syvn1 Dok4 Zbtb39 Vstm2b Gadd45a Med26 Tob1 Pias4 Zfp639 Snip1 Jun Id2 Cdr2
Dtx2 Kctd5 Zfp592 Adnp Rpp38 Gfpt2 Hps6 Vasn Fam167a Dusp1 Nop2 Tatdn2 Notum Mat2a Ahdc1 Rgs17 Mtnap1 Ldlr Pithd1 Dusp4 Ndel1 Lbr Nab2 Bet1l Scx
Sde2 Tirap Bmp4 Bag5 Cish Dmrta2 Ints12 Ifrd1 Hexim1 Lamc1 Zbtb7a Runx1 Gmppb Lysmd4 Notch1 Fhip2a Ppp4r3a Flrt3

Gene set: Fasudil 3547 mouse GSE25829 sample 3274
Study: GSE25829
